Organism: Homo sapiens
Source: Harmonizome dataset LINCS L1000 CMAP Signatures of Differentially Expressed Genes for Small Molecules
Set type: small molecule perturbation
Association: gene-small molecule associations by differential expression of gene following small molecule perturbation
Measurement: gene expression by L1000 assay

Increased expression (139):
1060P11.3 ADM ADRB2 APOC1 ARC ARHGEF2 ARID4B ARMCX3 ASNS ATF3 ATF4 ATP2B1 BACH1 BAG3 BCL6 BHLHE40 BTG1 BTG2 CADM1 CCN1 CCN2 CCNL1 CD55 CD69 CHAC1
CHI3L1 CHIC2 CHMP1B CHORDC1 CITED2 COG5 CTH CXCL8 DDIT3 DDIT4 DEPP1 DNAJB1 DNAJB4 DUSP1 DUSP10 DUSP2 DUSP5 EGR1 EGR2 EGR3 EIF5 ETS1 F3 FCGR3B FEM1C
FHL2 FOS FOSB FOSL2 GADD45A GADD45B GCLM GEM GUSBP11 H2BC12 H2BC12L HERPUD1 HMGCS1 HMOX1 HOMER3 HSPA1A HSPA6 HSPB1 HSPH1 IER2 IER5 IFI27 IFRD1 IGL JMJD1C
JUN JUNB KCNJ2 KCTD5 KLF2 KLF6 LMO4 MAFF MBOAT7 MCL1 MMP1 MMP14 MS4A1 MT1E MT1F MT1H MYC NAMPT NDRG1 NEFL NEFM NFIL3 NR4A1 NR4A2 PCK2
PDGFA PELI1 PFKFB3 PHLDA1 PMAIP1 PPP1R15A PTGER4 RGS1 RGS2 RGS4 RHOB RIOK3 RNMT RSRC2 RUBCNL SAT1 SCG5 SCYL3 SERPINH1 SLC2A3 SLC7A11 SOD2 SOX9 STK17B STX1A
TARS1 TFF3 TGIF1 TIPARP TLR4 TRBC1 TRIB1 TRIB3 TSC22D1 TUFT1 VPS37B XBP1 ZFP36 ZFP36L1

Decreased expression (63):
ID4 HPGD MYH10 PLEKHA5 PSMA7 GPX3 TPM1 SYNM PBX1 CENPA CCNF NUAK1 CAV1 TNS1 AKR1C3 GNAS TPM2 GINS1 CD24 LYPD1 CNN1 TM7SF3 PPP1R3C CADPS2 THAP11
DUSP4 ESR1 ACTG2 HOXA10 MECOM MFAP5 GTF3A CPE GPRC5B CCND1 LGALS3BP MCAM ADH5 SH3BP4 PTGIS UCHL1 PLN TGM2 DES SCNN1A TOP2A CD200 FNBP1 CDK14 SCGB2A1
MXRA7 NEFH ATF5 ROBO1 ANXA6 IPO5 RAB13 TFPI2 ANPEP COPS7A HMGN3 PLK1 PTGDS

Gene list: BRD-A83326220_-666_A375_6.0_h_10.0_um
